SREK1IP1
Homo sapiens, CM4AI KOLF21J CRISPRi Gene Perturbation Atlas, Harmonizome

Up-regulated genes (284):
ACIN1 ACSM5 ACVRL1 ADAMTS3 ADAMTSL2 AHI1 AIRE AKR1C2 ALX4 AMOTL1 ANGPTL5 ANKHD1 ANKRD33 ANKRD39 AOC1 AQP1 ARHGAP36 ARSG ASPG ASTL ATG4C ATP1A4 ATP2B3 BATF2 BCLAF3
BCO1 BEAN1 BHLHA15 BLTP2 BROX C10orf105 C13orf42 C1QL3 C2CD4A CA6 CAGE1 CALHM5 CAPN13 CAPS CARS2 CCDC68 CCER2 CCN5 CD274 CD5 CDH22 CELA3B CFAP206 CHADL CHN1
CHRNB3 CHURC1 CIMIP6 CLDND2 CLHC1 CLIP4 CMBL CNGB3 COXFA4L2 CPHXL2 CRB1 CSRP3 CSTPP1 CXCL1 CYP3A43 DCDC2C DDX47 DECR1 DHX37 DLK2 DMRTC1 DNAJB13 DPP7 DPP8 EPGN
EPHX2 ERICH4 ERLN ESPNL ETF1 EZHIP FABP12 FAM124B FAM149B1 FAM228A FAM237B FCMR FCN1 FGD3 FPR1 FRK GAL3ST2 GBX1 GC GGT5 GIMAP8 GNG12 GOLGA6C GON4L GP1BB
GPR20 GPR62 GRIN3B GSDME GSG1L2 H3-5 HAMP HCRT HEPACAM HES3 HEYL HLF HMGB4 HS3ST6 IDUA IER5L IFNK IL25 IL2RA ILRUN INVS IQCF2 KCNA6 KCNE5 KCNJ5
KCNK16 LAMB2 LAMP5 LDLRAD2 LHFPL4 LMOD2 LOC124904542 LRRC31 LRRC71 LRTM2 LST1 LY6D LYG1 MAG MAP2K1 MAP3K19 MAP3K3 MAPK11 MARCHF2 MED7 MEIKIN MEIOSIN MESP1 METTL2B MGARP
MIEF1 MRPS31 MS4A18 MSC MSMP MUC1 MUC5B MYEOV MYO1G NALF2 NBPF10 NDRG1 NR1D1 NTSR2 NUPR1 OPRK1 OR10AG1 OR2AG2 OR4D2 OSTN P2RX1 PABPC1L2A PACRG PAPPA PCDHB10
PDE6A PDE7B PEBP4 PFN4 PIP5K1B PLA1A PNLIPRP1 PNOC PORCN PPIAL4H PPP1R12B PPP1R27 PRAM1 PRG4 PRKAB1 PSG11 PSG3 PSKH2 PSMA8 PTGDR PTH2 RAB28 RABGGTB RAD51AP2 RAD51C
RFPL2 RFPL3 RNF133 RNPS1 RP1 RPH3AL RSPO1 RSRC1 RTL5 S100A2 S100B S1PR5 SAMD5 SERINC4 SF1 SGCA SH3BP1 SH3TC2 SHOX2 SIGLEC11 SKA3 SLC22A7 SLC25A14 SLC25A34 SLC27A2
SLC38A11 SLCO2B1 SMC3 SMNDC1 SNAP25 SNAPC5 SPAG8 SPATA22 SPINK6 SPMIP3 SPMIP7 SRRM5 SSX3 STMND1 STYXL2 SUGP1 SULT1E1 SVOPL SYCP1 SYT16 TACSTD2 TAMM41 TANC1 TANC2 TAS2R19
TBC1D3L TESPA1 TEX38 TGM3 THEM5 THPO TIMM44 TLR4 TMEM14B TMEM52B TMEM64 TMEM95 TMIGD1 TMIGD2 TMIGD3 TMPRSS11F TRHR TRIM72 TRIML2 TRPV3 TTLL9 UBE2L5 UFSP1 UNG UQCR11
VN1R1 VSNL1 VWA3A WFDC8 ZC3H11D ZEB2 ZNF25 ZNF484 ZNF492
